Organism: Homo sapiens
Source: Enrichr library LINCS L1000 Chem Pert
Set type: genes differentially expressed after treatment with a drug or compound
Resource: https://clue.io/

Up-regulated or higher (50):
- FCGBP (Fc gamma binding protein)
- DLK1 (delta like non-canonical Notch ligand 1)
- KLF5 (KLF transcription factor 5)
- GABRP (gamma-aminobutyric acid type A receptor subunit pi)
- SCNN1A (sodium channel epithelial 1 subunit alpha)
- PLEKHB1 (pleckstrin homology domain containing B1)
- TPD52 (tumor protein D52)
- NLRP2 (NLR family pyrin domain containing 2)
- JCHAIN (joining chain of multimeric IgA and IgM)
- NEAT1 (nuclear paraspeckle assembly transcript 1)
- TRAM1 (translocation associated membrane protein 1)
- CTSA (cathepsin A)
- PHGDH (phosphoglycerate dehydrogenase)
- FZD5 (frizzled class receptor 5)
- SERPINB1 (serpin family B member 1)
- ABCC5 (ATP binding cassette subfamily C member 5)
- SQSTM1 (sequestosome 1)
- ID1 (inhibitor of DNA binding 1)
- SRC (SRC proto-oncogene, non-receptor tyrosine kinase)
- FBLN1 (fibulin 1)
- COL1A1 (collagen type I alpha 1 chain)
- CTSK (cathepsin K)
- DNAJC12 (DnaJ heat shock protein family (Hsp40) member C12)
- AMDHD2 (amidohydrolase domain containing 2)
- INAVA (innate immunity activator)
- ATP2A2 (ATPase sarcoplasmic/endoplasmic reticulum Ca2+ transporting 2)
- PLAAT3 (phospholipase A and acyltransferase 3)
- PLD3 (phospholipase D family member 3)
- TPP1 (tripeptidyl peptidase 1)
- CXCL11 (C-X-C motif chemokine ligand 11)
- C1RL (complement C1r subcomponent like)
- PI3 (peptidase inhibitor 3)
- LDOC1 (LDOC1 regulator of NFKB signaling)
- LGALS3BP (galectin 3 binding protein)
- CRISP3 (cysteine rich secretory protein 3)
- CD24 (CD24 molecule)
- LAPTM4B (lysosomal protein transmembrane 4 beta)
- AMIGO2 (adhesion molecule with Ig like domain 2)
- LIMCH1 (LIM and calponin homology domains 1)
- MAN1C1 (mannosidase alpha class 1C member 1)
- DSP (desmoplakin)
- BHLHE41 (basic helix-loop-helix family member e41)
- LAMP2 (lysosome associated membrane protein 2)
- HMOX1 (heme oxygenase 1)
- ANO10 (anoctamin 10)
- SLPI (secretory leukocyte peptidase inhibitor)
- SIRT3 (sirtuin 3)
- MAP1B (microtubule associated protein 1B)
- MAN2A1 (mannosidase alpha class 2A member 1)
- USP6NL (USP6 N-terminal like)

Down-regulated or lower (25):
ACSL1, ACSL3, AKAP12, ARPP19, ASPN, AZGP1, CCDC86, CD83, EIF5A, EIF5B, GINS2, H4C3, IGFBP2, NR2F2, PAICS, POSTN, QDPR, SKIC8, SLC15A2, SLC1A4, SPARCL1, STMN1, TTC19, TUBB6, TXNDC9

Set: LJP007 PC3 24H-AST1306-10
